# BE-29-HA72_1uM

Organism: Homo sapiens
Source: Harmonizome dataset NIBR DRUG-seq U2OS MoA Box Gene Expression Profiles
Set type: drug perturbation
Association: gene-drug perturbation associations by differential expression of gene following drug perturbation
Measurement: gene expression by RNA-seq

Dose=1uM, Ifosfamide (Novartis, 3690)

Increased expression (8):
GAPDH, MRPS11, RHOG, ELOB, CDC20, TUBB4B, UBC, PPDPF

Decreased expression (7):
- ITM2C (integral membrane protein 2C)
- EMC1 (ER membrane protein complex subunit 1)
- CCNK (cyclin K)
- CHMP1B (charged multivesicular body protein 1B)
- AKAP1 (A-kinase anchoring protein 1)
- ZNF703 (zinc finger protein 703)
- GNAI3 (G protein subunit alpha i3)

Link: https://pubchem.ncbi.nlm.nih.gov/compound/3690
